# LY2090314_MIA PaCa-2

Organism: Homo sapiens
Source: Harmonizome dataset Tahoe Therapeutics Tahoe 100M Perturbation Atlas
Set type: drug perturbation
Association: gene-drug perturbation associations by differential expression of gene following drug perturbation
Measurement: gene expression by RNA-seq

LY2090314 perturbation in MIA PaCa-2 cell line (Tahoe Therapeutics)

Increased expression (100):
TP63 NFAT5 PSD3 DST HLA-B WWTR1 RASSF8 SEMA3A TSC22D1 ZDHHC14 SP100 RUNX1 CD44 RPS6 PDE10A RPL35A RPL12 HSP90AA1 IMMP2L STAT1 PARP14 CADM2 EIF2AK2 RIGI IFIT3
DPYD BCAR3 IFI6 B2M IFIH1 FTL RPS12 SLK RPS8 RPL31 CAPRIN2 BIRC2 DNER NR2F1 RPL26 KLF6 RPS19 GOLGB1 TPT1 RAD51B HIVEP3 IL1RAPL1 PLSCR1 MT2A PMP22
RPL37A RPL36 LDHA VCL MT1E GCLM HOMER1 LOC102724023 ZBTB38 TRIM56 NPAS2 RPL38 WARS1 IFIT2 IFITM1 PRELID2 RPS10 EPHA4 RPL37 NT5E SQSTM1 FTH1 GNGT1 ERRFI1 PMEPA1
RPL11 RPS2 RPS27 IQCJ-SCHIP1 RPL36A INTS6 MINDY2 ARL4C HERC4 RPL34 NEK10 RAD50 IRF2BP2 TFPI RPS13 VEGFC HLA-A CFLAR GAPDH AREG BIRC3 F2R RSAD2 RPL27 KPNB1

Decreased expression (100):
HSPA5, UBC, HSP90B1, HSP90AB1, TXNRD1, AHNAK, EEF2, TMSB10, RAI1, VIM, POTEF, APP, GPRC5A, JUN, LOC112694756, PTMA, UAP1, PABPC1, EZR, HSPA9, EIF4A1, HNRNPA2B1, RPS27A, RTN4, TM4SF1,
NPM1, GARS1, P4HB, USP34, ITGB1, SFPQ, FLNB, MCL1, CANX, MT1X, TOP2A, PCBP2, PRKDC, ARL6IP1, ENO1, ERO1A, OGA, PGK1, MYH9, PDIA4, POM121, BIRC6, RBM25, SCD, DYNC1H1,
SMC4, ZFAND3, MATR3, CTNNA1, ECT2, CKAP5, EMP1, TNFRSF10D, TRIO, AP2B1, XPO1, ACTG1, YWHAG, ANXA1, HMGB2, BRWD1, CENPF, PTPRF, ADAM17, CELF1, SBF2, ZMYND8, WSB1, SET, TRIP12,
LRPPRC, UPP1, PPP2R2A, PDIA6, RAPGEF6, USP9X, ADAM9, HDLBP, NUP58, RRM2, PIK3C2A, SYNCRIP, PUM1, MKI67, NBAS, DIAPH3, XPO6, PRRC2C, DNAJC5, TNPO1, SRPK2, CNOT1, ITPR3, KDM3A, POLR2A
